GSE224576 1 V 0 DOXYCYCLINE HUMAN
Homo sapiens, Enrichr library RummaGEO DrugPerturbations 2025

Study: GSE224576
Set type: genes differentially expressed after treatment with a drug or compound
Resource: https://rummageo.com/

Up-regulated or higher (40):
ANKDD1B, APBB2, AVIL, BCO2, C1orf162, CD163L1, CDK20, CHST3, CNTF, COL6A1, COL6A2, DDIT3, DDR2, EVC, FBLN2, FGFR1, GABRR2, GASK1B, GUCA1B, HSBP1L1, IL10RA, LHX9, LIFR, LOX, LRTM3,
LSMEM1, PPFIBP2, PRDM9, RAB15, RBM3, SEC24D, SERPINC1, SETD7, SLC12A7, SLC25A34, SLC7A11, TRPM2, ZBED6, ZNF491, ZNF98

Down-regulated or lower (30):
ACP3, AK1, ASCL2, CAB39L, CFAP47, CPT1C, CWF19L1, FAH, FAM89A, GNG11, KCNT2, KRABD1, KRTAP11-1, LMO2, LRFN5, MBOAT2, MRS2, NCAPG, NCAPG2, NCBP1, OPN3, OR56A3, PLOD2, PSMD6, RENBP,
SLC37A1, SLC40A1, TUBA3C, VIL1, XRN2
